Organism: Homo sapiens
Source: Enrichr library LINCS L1000 Chem Pert
Set type: genes differentially expressed after treatment with a drug or compound
Resource: https://clue.io/

Up-regulated or higher (55):
CFB, NGRN, IFITM2, CP, CTSO, APOBEC3G, GPX3, COL3A1, ZSCAN18, STC1, PRKCI, H4C3, DIPK1A, LAMP2, CTSZ, ECM1, PCYOX1, EMP1, TMSB15A, SERPING1, RARRES2, HACD2, SEL1L3, FAM162A, FOLR1,
CCL8, CADM1, HTRA1, IGFBP7, CFI, SPINT1, LY96, EGR1, CXCL10, COL11A1, FEZ2, ISG15, SLC16A1, IFITM3, COL1A2, ADIRF, IDO1, VEGFA, MXRA7, HLA-E, GPNMB, HLA-C, C1orf54, PYCARD, SERPINE2,
PSMB9, TSPAN7, PXDN, SCPEP1, IFITM1

Down-regulated or lower (41):
ADGRG6 AKR1B10 ATP1B1 BAG3 CCNB2 CDK7 CHORDC1 DDIT4 DKK1 DNAJA1 DNAJB1 FBL GNE GPX2 H2AX HNRNPA1 HSPA8 ID1 IGFBP4 IRS2 KLF4 KRT18 MARCKS MARCKSL1 MBNL1
MYO10 NOP56 NR2F2 NRIP1 PCNA PIK3R1 PLK1 RIN2 SLC38A2 TBC1D4 TCN1 TLE1 TOB1 TSC22D1 UBAP2 ZNF185

Gene set: LJP007 A549 24H-CGP-60474-1.11
